Organism: Mus musculus
Source: Enrichr library RNAseq Automatic GEO Signatures Mouse
Set type: genes differentially expressed between conditions of a GEO RNA-seq study

Up-regulated or higher (250):
2610318N02Rik, Abca3, Acp3, Acvr2a, Adgra3, Adgrl2, Ahr, Ak2, Ankle1, Anln, Apba3, Aqp9, Armc5, Art2b, Aspm, Atad2, Atp6v0c-ps2, Atp6v0d2, Rad54l, BC055324, Bcl2l11, Birc5, C1ql3, CAAA01147332.1, Camk1d,
Camk4, Carmil2, Ccnb1, Ccnb2, Ccne2, Cd101, Cd22, Cd226, Cd38, Cdc25b, Cdca2, Cdca3, Cdk1, Cdk2, Cdk6, Cdon, Cep55, Cep85l, Cip2a, Ckap2, Ckb, Cldnd1, Cnst, Coq2, Cox6a2,
Ctss, Cwf19l1, Cx3cr1, Cxcr6, Cysltr1, D630039A03Rik, Daam1, Dagla, Depdc1a, Dglucy, Cit, Dip2c, Dixdc1, Dnajc6, Dph5, Dtl, Dtx1, Dtx4, Dut, E2f7, Eef2k, Eeig2, Emb, Emilin1, Enpep,
Epas1, Erfe, Espn, Etv3, Etv5, Faah, Fam169b, Fam184b, Fam81a, Fanca, Fat1, Fbxo5, Fgr, Fhip1b, Foxm1, Gcnt2, Gimap7, Gm10039, Gm12918, Gm14292, Gm14305, Gm42674, Gm4742, Gm4875, Gm5900,
Gm7336, Gm7694, Golim4, Gpc1, Gpr15, Gpr34, Gprc5a, Gramd2b, Gsn, Gvin-ps6, Gzmk, H2-Ob, H2ac12, H3c3, Heatr5a, Hells, Hopx, Idh2, Il20ra, Il2ra, Il6st, Il7r, Incenp, Inpp4b, Inppl1,
Irf4, Itga1, Itm2a, Kcnn4, Kif15, Kif22, Kifc1, Klrb1b, Knstrn, Larp7-ps, Lef1, Lpxn, Ltbr, Lysmd2, Mad2l1, Man2a2, Matk, Mis18bp1, Mrgpre, Mrpl48-ps, Mtfr2, Mvd, Mxd3, Myo5a, Ncapg,
Ndc80, Nherf2, Nle1, Nmral1, Nnt, Nos1ap, Nrp1, Nrp2, Nt5e, Nuf2, Olfm1, Osbpl1a, P2ry14, Palm, Parpbp, Pbk, Pclaf, Pgm2l1, Pif1, Pimreg, Pitpnm2, Pole2, Prim1, Pkd1, Prmt2ip,
Prr5, Prss41, Prune2, Psd3, Pter, Ptger3, Ptov1, Ptpn13, Ptpn14, Qpct, Rad51ap1, Rad54b, Rbm44, Rbpj-ps3, Rcor2, Ret, Ripk3, Rnps1-ps, Rora, Rps2-ps10, S100a4, S1pr1, Scart1, Scpep1, Septin8,
Sgms1, Sidt1, Ska1, Slamf6, Slc27a6, Snx7, Socs2, Sp4, Spag5, Spc25, Stard10, Stmn1, Strbp, Styx, Sytl1, Tdrd9, Tgtp1, Themis, Thy1, Tjp3, Tk1, Tlr1, Tlr6, Tmem176a, Tmem176b,
Tmsb15a, Tnfrsf22, Tnfrsf25, Tnfsf10, Tnni1, Tpbgl, Tpgs2, Trbc2, Trgc4, Trgv1, Trim34b, Trim59, Trim6, Troap, Tyms, Tyro3, Utp25, Vamp4, Vrk1, Xcr1, Zdhhc14, Zfp367, Zfp683, Zfp965, Znrf1

Down-regulated or lower (250):
1700020L24Rik, Adrb1, Adrb2, Akr1c12, Alcam, Amot, Angpt1, Anxa11, Arl3, Arl4a, Atf4, Atp13a2, Baiap3, Bambi, Bcl2a1b, Bcl6, Bhlhe40, Borcs7, Bpgm, Btbd19, Btg1, Btg2, Ca5b, Camk2n1, Capn5,
Card19, Castor1, Ccl4, Ccrl2, Cd300lf, Cd55, Cd86, Cd9, Cdc42ep3, Cdc42ep4, Cdh22, Cemip2, Clec4e, Cma1, Col8a2, Cst7, Cyb561d1, Cym, Dbndd2, Dcxr, Decr2, Dennd2b, Dnajb14, Dnajb4, Dnajb9,
Dse, Dusp16, Dusp2, Dusp5, Dusp7, Ebag9, Ehd3, Eif5a2, Entpd4, Entpd4b, Ephb6, Eps15, Evi2a, Exoc6, Eya2, Fam3c, Fasl, Fcrl6, Fem1c, Flot1, Fmnl3, Fosb, Foxd2, Frat1, Frrs1,
Fzd5, Gab2, Gas2l1, Gch1, Rgs16, Gem, Gm11425, Gm15801, Gm16867, Gm4956, Gm8783, Gng11, Gnptg, Gp1bb, Gpr174, Gvin-ps4, Gzmb, H1f2, H2bc27, Hbegf, Hes1, Hhex, Hspa2, Ier5, Ifitm10,
Ifng, Igsf5, Il4ra, Ildr1, Ing1, Irf8, Jmjd7, Jund, Kbtbd2, Elk3, Kcnip3, Kcnj8, Kcnk10, Khdc1a, Khdc1b, Khdc1c, Kit, Klf2, Klf6, L1cam, Larp7, Leprot, Lrrc75a, Ly6a2, Ly6c2,
Mcam, Megf9, Mims2, Mylk, Myo6, Nacc2, Ndnf, Nedd9, Nfil3, Nfkbia, Niban2, Nsmce1, Odc1, Ormdl3, Osm, Otud1, Pald1, Paqr4, Pcbp4, Pdgfb, Pdp1, Peg10, Pgap6, Phactr3, Phf11b,
Phlda1, Pim1, Pim3, Pink1, Pkp3, Plk3, Pnrc1, Ppp1r2, Ppp2r3a, Prag1, Pramel12, Ptgs1, Ptp4a1, Ptp4a3, Ptpn12, Rab33b, Rab37, Rab6b, Rac3, Rap2a, Rap2b, Rbm11, Rgs1, Rgs2, Rhbdd1,
Rhob, Rhoc, Rnf113a2, Rnf139, Rnf19a, Rnf43, RP23-220F20.2, Rundc3b, S1pr5, Scn11a, Sdc4, Septin4, Septin5, Serpinb9b, Serpine2, Sfxn2, Sfxn3, Sgce, Sh3bp4, Sik1, Slc35e4, Slc39a13, Slc46a3, Slfn8, Snx18,
Spred2, Spry2, Spry4, St3gal1, St3gal4, Stk17b, Styk1, Sypl1, Syt11, Taf7, Tanc1, Tdrkh, Tgfb3, Tigd2, Tjp1, Tle1, Tlr4, Tm7sf3, Tmcc3, Tmem151a, Tmem171, Tmem65, Tnfrsf9, Tnfsfm13, Trdv4,
Trim30d, Trp53i11, Tsga10, Tspan17, Tspan32, Tubb2a, Ubald2, Ublcp1, Ugcg, Ugp2, Ugt1a6a, Usp46, Vegfa, Vegfc, Vgll4, Vopp1, Wscd2, Ypel5, Zbtb10, Zbtb14, Zbtb22, Zbtb25, Zfp213, Zfp52, Zfyve28

Set: Hhex Nk Repressing Bim-Dependent GSE140284 1
Study: GSE140284
